Gene list: SUOX
Species: Homo sapiens
Database: Harmonizome dataset CM4AI KOLF21J CRISPRi Gene Perturbation Atlas
Description: sulfite oxidase. Sulfite oxidase is a homodimeric protein localized to the intermembrane space of mitochondria. Each subunit contains a heme domain and a molybdopterin-binding domain. The enzyme catalyzes the oxidation of sulfite to sulfate, the final reaction in the oxidative degradation of the sulfur amino acids cysteine and methionine. Sulfite oxidase deficiency results in neurological abnormalities which are often fatal at an early age. Alternative splicing results in multiple transcript variants encoding identical proteins. [provided by RefSeq, Jul 2008] (NCBI Entrez Gene Database, 6821)
Set type: gene perturbation
Association: gene-gene perturbation associations by differential expression of gene A following perturbation of gene B
Measurement: gene expression by RNA-seq

Increased expression (214):
FOXQ1, RUNDC3B, KRTAP21-1, OSR2, CXorf65, FOXR1, ARHGAP36, PLCH2, TNFSF18, CEP19, PGBDF, AKR1C2, SPOCK2, CHADL, FGD2, MS4A4E, SCG2, SLC26A1, NPPB, SCN2B, ANKRD22, SP7, OTUD6A, CRYGB, CRYGN,
BHMT2, TAS2R19, TSHZ1, LDHC, TPPP, FGF8, CCDC87, LRRC61, GNRH2, F7, GMFG, LRRC10B, KCNE1, CRH, CPB1, TMEM89, OC90, LGI1, RNASE6, TMEM276-ZFTRAF1, CAPN9, SPRR2F, PLCZ1, TNFSF8, OR1C1,
BDKRB1, FCMR, POU2F3, GPR85, TYROBP, GNGT2, SPMIP11, NOTCH2NLB, C17orf113, H4C12, H3C3, ARMH2, CHCT1, PLAAT4, HTD2, VCX3B, BARX1, THPO, WNT11, AMBP, ERVFRD-1, ITK, CLDN2, TLE6, RAB41,
ACOT1, C3orf80, SCN10A, PRR4, NPFF, CREB3L3, C1QTNF1, BHLHA9, IL5, DNASE2B, ANXA10, OR51B2, TPBGL, F11, LMOD3, ISL1, OR8H1, CER1, ABCC12, PRDM9, CFAP47, ZC3H12D, AGR2, TRIM29, RASL11A,
SCGB1A1, ALOX15B, NGFR, APBB1IP, PCDHGA7, HMGCS2, SLC6A13, NOX1, ARR3, POF1B, C16orf78, OXGR1, MRLN, HUS1B, KCNK9, NACA2, MAB21L3, CGB7, CARNS1, TPPP3, LYZL1, OTP, FRMPD2, ETV3L, SPDYE2B,
PDYN, ZNF648, NLRP6, EVI2A, GJC2, TMEM52B, NRSN1, ITGAD, MAPK8IP2, KCNA2, TYR, CLEC9A, VAV1, FBN1, CHRM1, SLC38A3, RERGL, PFN4, TRPM5, GALNT15, CD8A, ADGRF5, SNX31, MCOLN2, SBK2,
ADPRH, MATCAP1, CCT2, RNF138, VEGFD, TBCB, PPM1N, LEMD1, LINC02762, PCLO, CHST12, CREM, ZNF84, EPHX3, FYN, DAZAP1, RUFY4, ACP4, DEFB131B, NELL1, DAND5, RHCE, CBLIF, ALAS2, SCRN2,
MAGEB17, FSHR, MMP21, NXPH2, TRIM73, EFHB, PLA2G10, PIRT, PAFAH1B2, SLMAP, TUBA1B, GLYR1, TMEM177, ZFTA, CNTNAP5, NUBP2, C5orf34, NXNL1, IGFBP7, TMEM86A, PDK1, KCTD13, SPCS2, PRMT5, PIANP,
IK, TCOF1, EBP, MSL1, MROH8, SLC35F4, KLHL25, HSPA4, CALM1, MGMT, TMEM167A, SLC71A2, SLC6A15, PTBP3

Decreased expression (135):
- BRICD5 (BRICHOS domain containing 5)
- TMIGD3 (transmembrane and immunoglobulin domain containing 3)
- SPSB1 (splA/ryanodine receptor domain and SOCS box containing 1)
- PIH1D2 (PIH1 domain containing 2)
- SGCG (sarcoglycan gamma)
- TIGD3 (tigger transposable element derived 3)
- SUMO4 (small ubiquitin like modifier 4)
- F2RL2 (coagulation factor II thrombin receptor like 2)
- SH2D4B (SH2 domain containing 4B)
- PCDHGA5 (protocadherin gamma subfamily A, 5)
- XK (X-linked Kx blood group antigen, Kell and VPS13A binding protein)
- CD7 (CD7 molecule)
- ADM5 (adrenomedullin 5 (putative))
- ZBED6 (zinc finger BED-type containing 6)
- SPX (spexin hormone)
- KIAA2012 (KIAA2012)
- IL18R1 (interleukin 18 receptor 1)
- SLC10A4 (solute carrier family 10 member 4)
- TMEM217 (transmembrane protein 217)
- FGF6 (fibroblast growth factor 6)
- ICAM4 (intercellular adhesion molecule 4 (Landsteiner-Wiener blood group))
- HEPHL1 (hephaestin like 1)
- PADI1 (peptidyl arginine deiminase 1)
- KCNH3 (potassium voltage-gated channel subfamily H member 3)
- APOBEC3G (apolipoprotein B mRNA editing enzyme catalytic subunit 3G)
- IL1A (interleukin 1 alpha)
- DUSP2 (dual specificity phosphatase 2)
- MAP6 (microtubule associated protein 6)
- VSTM1 (V-set and transmembrane domain containing 1)
- VMO1 (vitelline membrane outer layer 1 homolog)
- YIPF7 (Yip1 domain family member 7)
- TENT5D (terminal nucleotidyltransferase 5D)
- PLAC8 (placenta associated 8)
- INSM1 (INSM transcriptional repressor 1)
- IDI2 (isopentenyl-diphosphate delta isomerase 2)
- DEFB109B (defensin beta 109B)
- LYPD5 (LY6/PLAUR domain containing 5)
- DCDC2B (doublecortin domain containing 2B)
- KCTD21 (potassium channel tetramerization domain containing 21)
- CCDC177 (coiled-coil domain containing 177)
- MOK (MOK protein kinase)
- CD79B (CD79b molecule)
- NOS3 (nitric oxide synthase 3)
- SPIN3 (spindlin family member 3)
- ZNF688 (zinc finger protein 688)
- ARF1 (ARF GTPase 1)
- TMEM74B (transmembrane protein 74B)
- CSPP1 (centrosome and spindle pole associated protein 1)
- DPYS (dihydropyrimidinase)
- RHBG (Rh family B glycoprotein)
- MAP3K13 (mitogen-activated protein kinase kinase kinase 13)
- SMARCAD1 (SNF2 related chromatin remodeling ATPase with DExD box 1)
- ZNF732 (zinc finger protein 732)
- TGFBRAP1 (transforming growth factor beta receptor associated protein 1)
- BCKDHB (branched chain keto acid dehydrogenase E1 subunit beta)
- PSKH1 (protein serine kinase H1)
- PRSS8 (serine protease 8)
- SERPINI1 (serpin family I member 1)
- CC2D1A (coiled-coil and C2 domain containing 1A)
- CHST1 (carbohydrate sulfotransferase 1)
- SPDYE10 (speedy/RINGO cell cycle regulator family member E10)
- CHRNA3 (cholinergic receptor nicotinic alpha 3 subunit)
- AHSP (alpha hemoglobin stabilizing protein)
- CNIH4 (cornichon family member 4)
- AP1AR (adaptor related protein complex 1 associated regulatory protein)
- NMNAT3 (nicotinamide nucleotide adenylyltransferase 3)
- GABBR2 (gamma-aminobutyric acid type B receptor subunit 2)
- YIPF3 (Yip1 domain family member 3)
- SLC2A11 (solute carrier family 2 member 11)
- B9D1 (B9 domain containing 1)
- MINAR1 (membrane integral NOTCH2 associated receptor 1)
- IGSF3 (immunoglobulin superfamily member 3)
- MFSD11 (major facilitator superfamily domain containing 11)
- H4C2 (H4 clustered histone 2)
- SLC25A43 (solute carrier family 25 member 43)
- CD86 (CD86 molecule)
- FNDC3B (fibronectin type III domain containing 3B)
- FXYD3 (FXYD domain containing ion transport regulator 3)
- CCDC81 (coiled-coil domain containing 81)
- TLE4 (TLE family member 4, transcriptional corepressor)
- CRTAC1 (cartilage acidic protein 1)
- GARIN2 (golgi associated RAB2 interactor family member 2)
- ZNF343 (zinc finger protein 343)
- LGR6 (leucine rich repeat containing G protein-coupled receptor 6)
- SLC44A4 (solute carrier family 44 member 4)
- IGSF10 (immunoglobulin superfamily member 10)
- MTARC1 (mitochondrial amidoxime reducing component 1)
- SLC25A12 (solute carrier family 25 member 12)
- PAIP1 (poly(A) binding protein interacting protein 1)
- DERL3 (derlin 3)
- ZNF317 (zinc finger protein 317)
- CSRNP3 (cysteine and serine rich nuclear protein 3)
- MISP3 (MISP family member 3)
- PKIB (cAMP-dependent protein kinase inhibitor beta)
- CACHD1 (cache domain containing 1)
- PEX11A (peroxisomal biogenesis factor 11 alpha)
- ZNG1B (Zn regulated GTPase metalloprotein activator 1B)
- ZNF253 (zinc finger protein 253)
- FBXL19 (F-box and leucine rich repeat protein 19)
- USP13 (ubiquitin specific peptidase 13)
- RHBDL2 (rhomboid like 2)
- GDPD5 (glycerophosphodiester phosphodiesterase domain containing 5)
- BHMT (betaine--homocysteine S-methyltransferase)
- C16orf54 (chromosome 16 open reading frame 54)
- ZBTB11 (zinc finger and BTB domain containing 11)
- DYNC1I2 (dynein cytoplasmic 1 intermediate chain 2)
- BCS1L (BCS1 ubiquinol-cytochrome c reductase complex chaperone)
- TSEN15 (tRNA splicing endonuclease subunit 15)
- UFSP2 (UFM1 specific peptidase 2)
- ZDHHC1 (zDHHC palmitoyltransferase 1)
- CSTPP1 (centriolar satellite-associated tubulin polyglutamylase complex regulator 1)
- FRMD3 (FERM domain containing 3)
- METTL15 (methyltransferase 15, mitochondrial 12S rRNA N4-cytidine)
- DAD1 (defender against cell death 1)
- TCTN1 (tectonic family member 1)
- RECQL4 (RecQ like helicase 4)
- IDH3B (isocitrate dehydrogenase (NAD(+)) 3 non-catalytic subunit beta)
- NRDE2 (NRDE-2, necessary for RNA interference, domain containing)
- COPRS (coordinator of PRMT5 and differentiation stimulator)
- ZNF543 (zinc finger protein 543)
- ZNF334 (zinc finger protein 334)
- TMEFF1 (transmembrane protein with EGF like and two follistatin like domains 1)
- WWC2 (WW and C2 domain containing 2)
- NDC1 (NDC1 transmembrane nucleoporin)
- AMOTL1 (angiomotin like 1)
- ENTREP3 (endosomal transmembrane epsin interactor 3)
- NPC1 (NPC intracellular cholesterol transporter 1)
- ORMDL1 (ORMDL sphingolipid biosynthesis regulator 1)
- GCDH (glutaryl-CoA dehydrogenase)
- ALG11 (ALG11 alpha-1,2-mannosyltransferase)
- NCOA4 (nuclear receptor coactivator 4)
- CCDC51 (coiled-coil domain containing 51)
- HTR2C (5-hydroxytryptamine receptor 2C)
- NAT9 (N-acetyltransferase 9)
- EOLA1 (endothelium and lymphocyte associated ASCH domain 1)
